Organism: Homo sapiens
Source: Harmonizome dataset Tahoe Therapeutics Tahoe 100M Perturbation Atlas
Set type: drug perturbation
Association: gene-drug perturbation associations by differential expression of gene following drug perturbation
Measurement: gene expression by RNA-seq

Increased expression (100):
- TXNIP (thioredoxin interacting protein)
- NDRG1 (N-myc downstream regulated 1)
- FAM13A (family with sequence similarity 13 member A)
- GPRC5A (G protein-coupled receptor class C group 5 member A)
- MUC6 (mucin 6, oligomeric mucus/gel-forming (gene/pseudogene))
- P4HA1 (prolyl 4-hydroxylase subunit alpha 1)
- PHLDA1 (pleckstrin homology like domain family A member 1)
- ESYT2 (extended synaptotagmin 2)
- VEGFA (vascular endothelial growth factor A)
- FLNB (filamin B)
- UBA6 (ubiquitin like modifier activating enzyme 6)
- VMP1 (vacuole membrane protein 1)
- CALB1 (calbindin 1)
- GBE1 (1,4-alpha-glucan branching enzyme 1)
- PTEN (phosphatase and tensin homolog)
- CCNY (cyclin Y)
- PPARG (peroxisome proliferator activated receptor gamma)
- SERPINB1 (serpin family B member 1)
- UACA (uveal autoantigen with coiled-coil domains and ankyrin repeats)
- CDK19 (cyclin dependent kinase 19)
- PRELID2 (PRELI domain containing 2)
- PTPRR (protein tyrosine phosphatase receptor type R)
- EXOC1 (exocyst complex component 1)
- LIMA1 (LIM domain and actin binding 1)
- TNS4 (tensin 4)
- ITPRID2 (ITPR interacting domain containing 2)
- ABHD2 (abhydrolase domain containing 2, acylglycerol lipase)
- HSD17B12 (hydroxysteroid 17-beta dehydrogenase 12)
- ANTXR2 (ANTXR cell adhesion molecule 2)
- BNIP3 (BCL2 interacting protein 3)
- CD46 (CD46 molecule)
- RIC1 (RIC1 partner of RAB6A GEF complex)
- PTBP3 (polypyrimidine tract binding protein 3)
- VDR (vitamin D receptor)
- SUCO (SUN domain containing ossification factor)
- KDM6A (lysine demethylase 6A)
- CYP3A5 (cytochrome P450 family 3 subfamily A member 5)
- MXD1 (MAX dimerization protein 1)
- SETD5 (SET domain containing 5)
- KLF3 (KLF transcription factor 3)
- RPL21 (ribosomal protein L21)
- TOP2A (DNA topoisomerase II alpha)
- ZFP36 (ZFP36 zinc finger CCCH-type)
- CCDC186 (coiled-coil domain containing 186)
- ANKRD12 (ankyrin repeat domain 12)
- CD47 (CD47 molecule)
- KAT6B (lysine acetyltransferase 6B)
- IBTK (inhibitor of Bruton tyrosine kinase)
- RBPJ (recombination signal binding protein for immunoglobulin kappa J region)
- KTN1 (kinectin 1)
- ENO1 (enolase 1)
- ADD3 (adducin 3)
- MXI1 (MAX interactor 1, dimerization protein)
- RNF149 (ring finger protein 149)
- ATP11B (ATPase phospholipid transporting 11B (putative))
- GOLGA4 (golgin A4)
- PLAUR (plasminogen activator, urokinase receptor)
- DSPP (dentin sialophosphoprotein)
- ZNF292 (zinc finger protein 292)
- B3GNT5 (UDP-GlcNAc:betaGal beta-1,3-N-acetylglucosaminyltransferase 5)
- SLK (STE20 like kinase)
- KAZN (kazrin, periplakin interacting protein)
- ARHGAP29 (Rho GTPase activating protein 29)
- ZNF638 (zinc finger protein 638)
- MUC5AC (mucin 5AC, oligomeric mucus/gel-forming)
- GCC2 (GRIP and coiled-coil domain containing 2)
- PCBP2 (poly(rC) binding protein 2)
- SBF2 (SET binding factor 2)
- MKNK2 (MAPK interacting serine/threonine kinase 2)
- CENPF (centromere protein F)
- CDCP1 (CUB domain containing protein 1)
- KMT2C (lysine methyltransferase 2C)
- RNF217 (ring finger protein 217)
- EGLN1 (egl-9 family hypoxia inducible factor 1)
- FNBP1L (formin binding protein 1 like)
- RALGPS2 (Ral GEF with PH domain and SH3 binding motif 2)
- HMGCS1 (3-hydroxy-3-methylglutaryl-CoA synthase 1)
- DDB2 (damage specific DNA binding protein 2)
- CLDN7 (claudin 7)
- ACSL5 (acyl-CoA synthetase long chain family member 5)
- FOSL1 (FOS like 1, AP-1 transcription factor subunit)
- N4BP1 (NEDD4 binding protein 1)
- PRSS3 (serine protease 3)
- SCFD1 (sec1 family domain containing 1)
- ATP8B1 (ATPase phospholipid transporting 8B1)
- DDX60 (DExD/H-box helicase 60)
- INSIG1 (insulin induced gene 1)
- TMF1 (TATA element modulatory factor 1)
- UBR2 (ubiquitin protein ligase E3 component n-recognin 2)
- PICALM (phosphatidylinositol binding clathrin assembly protein)
- COG6 (component of oligomeric golgi complex 6)
- MRPS6 (mitochondrial ribosomal protein S6)
- IGFBP4 (insulin like growth factor binding protein 4)
- PTCH1 (patched 1)
- PLEKHA1 (pleckstrin homology domain containing A1)
- RBCK1 (RANBP2-type and C3HC4-type zinc finger containing 1)
- RALGAPA1 (Ral GTPase activating protein catalytic subunit alpha 1)
- STAM (signal transducing adaptor molecule)
- NBAS (NBAS subunit of NRZ tethering complex)
- NUCB2 (nucleobindin 2)

Decreased expression (100):
HSPA5, SLC12A2, GMDS, TPT1, TMSB10, PTMA, CD55, SPTBN1, SLC7A11, ONECUT3, ACTN4, EXT1, MYO1E, RBM39, KRT8, VCL, AHNAK, HNRNPA2B1, ACTG1, KRT18, KLF5, TAF1D, PIGR, LMO7, CCND1,
CD44, LOC112694756, ALCAM, IARS1, H1-0, ANKRD11, RPS24, DDX5, PDE4D, PPP2R2A, RPLP1, EEF2, ARF1, TNFRSF21, GARS1, HNRNPH1, TFRC, RPL34, SLC38A2, ANKRD17, KDM3A, LMNA, HNRNPU, GPHN, EWSR1,
RPS8, CTNNB1, HDLBP, ANXA2, RAB1A, APP, IER3, HSPD1, RACK1, MYOF, NAP1L1, ATP2B1, CUX1, NOP58, ANKHD1, EIF1, PRKDC, PTPRK, RAD21, CADPS, ZFAND3, HDAC2, FOXO1, CTBP2, CANX,
GDF15, RHPN2, PPP3CA, TXNRD1, PDLIM5, MYH9, DYNC1H1, EPCAM, RPL13A, EIF3A, SMYD3, NALF1, POF1B, SMG7, CEMIP, MTAP, RPL4, ANKRD10, FUS, HSPA9, RPL26, RBM25, SLC20A2, LARP1, ANXA1

Set: Proglumide_LS 180
Proglumide perturbation in LS 180 cell line (Tahoe Therapeutics)
